Organism: Homo sapiens
Source: Enrichr library RNAseq Automatic GEO Signatures Human
Set type: genes differentially expressed between conditions of a GEO RNA-seq study

Up-regulated or higher (250):
MET, B4GALT5, SLC25A22, METTL9, ERMP1, HSPH1, SUMO3, INCENP, SMS, GLIPR2, USP46, RIPOR1, HYAL2, DUSP10, RIMOC1, FAM174B, PBDC1, P2RX5, GNPNAT1, HSPB8, ABCB5, SCMH1, KAT6A, DDI2, GNPTAB,
LIMK1, LPCAT1, GREB1L, ATF5, NFIC, RSAD1, RANBP10, TMEM150A, ELF4, NMD3, DSTYK, WDR81, TTYH2, TRIM63, TXNDC5, PEDS1-UBE2V1, PTGES2, GALNTL6, ETV4, ABCC4, SLC19A2, TFRC, TMEM184C, KCNAB2, TRPM1,
GORASP1, BANP, FASTKD2, SCIN, CCNYL1, GRK3, TRUB1, TIMM50, NRG3, IPO4, SMIM11B, LDLRAD3, MME, EBPL, C4orf46, SLC6A8, ASCC2, SMARCC1, BHLHE41, MAZ, SDC3, GPR143, FDX1P1, SPATS1, SCFD2,
TOB1, ABR, OSBPL9, RAB7A, SAE1, GYPC, CTD-2192J16.22, CHURC1-FNTB, XXYLT1, PTPRK, EEA1, LDHA, POM121C, SCD, HPS4, UBAP1L, PELI3, KDM1B, DCTN5, MRPL44, SORD, HGH1, SIRPA, AP1B1, LGALS3,
PTDSS1, GNPDA1, SLC3A2, SPNS1, RALA, ATP6V1B2, SMPD2, LYSET, CDH3, MSC, NDST1, SCLY, PRKAR2A, WNK1, TINCR, JAK1, ADGRA3, EI24, SLC35B4, AMPD2, SACK1D, LNPK, SLC7A1, NOAZFP, STAC,
LDHAP4, SLC25A13, YBX3, AC002398.9, STX7, VEPH1, CHCHD10, DHX33, SLC25A16, AMD1, PPIF, HAS2, ITGBL1, TOMM40, TAF4B, LGI3, SEPHS1, ECE1, TRAF3IP2, HOXB13, KCNAB1, TRIM6-TRIM34, PRKCB, HUWE1, NARS2,
TRAP1, TMEM268, CIZ1, NPM3, WDR77, FARP1, GPR157, DEXI, YTHDF3, IL6R, LRRC58, POLR1G, USF2, NAV2, CDIN1, PNLIPRP3, XPO4, GREB1, UBAP2L, RP11-119J18.1, POM121, BNIP3L, LUZP1, SH3BP4, DLL3,
PCTP, TOMM34, R3HDM1, RBBP9, RAB38, EMB, RTF2, SF3B6, B3GALNT1, NOLC1, ABCE1, PITRM1, ATP6V0D1, STARD10, GRK6, ACTR1A, AK2, DENND5A, ATP6V1H, FNIP2, BAIAP2L2, SLC7A5, GOLGA7B, PLA1A, UROD,
PSME3, IL17D, HECTD3, PRELID1, FNBP1L, RP11-1035H13.3, CTSB, GPAT4, NUP62, BHLHE40, ANKFY1, SEMA5A, GPRC5B, GANAB, GALNT3, MLPH, SNX18, C21orf91, NPAS2, PRC1, ESRP1, PPARGC1B, PRRC2C, TSPAN10, TDRD3,
TM7SF3, REPS1, NIPAL4, HDHD5, MPZL1, MTRF1L, MTFR1, ERC2, BZW2, CORO7-PAM16, MYBBP1A, TMBIM6, PLXNA1, PPARGC1A, CCNB1, CISD1, ATP10A, STOM, ATP6V0D2, ATP7A, RAB27A, COQ9, SLC6A15, TCOF1, UPP1

Down-regulated or lower (250):
ABCA7, ABTB1, AC245100.1, ACTMAP, ADAM23, ADAMTS7, ADGRL4, ALCAM, ANKRD28, ANKRD37, ANKRD50, ANO4, ARHGAP15, ARRDC4, ASIC4, ASPA, ATF3, ATL1, ATXN7L3, BCAR3, BCAS3, BCL2L11, BCL6, BDNF, BST2,
BTD, BTG1, BTG2, C11orf52, C12orf57, C1orf198, C22orf46P, C7, C8orf44-SGK3, C8orf58, CACNB3, CAVIN3, CCM2, CCN1, CCN2, CCSER2, CDH19, CDKN1B, CDT1, CLIP3, CMPK2, COL15A1, COL1A2, COL4A1, COL6A1,
COL9A3, CPT1B, CSPG4, CTSO, CXCL14, CYTH2, DACT1, DCHS1, DDAH2, DDB2, DEPDC7, DKK1, DLEU7, DLG4, DLGAP4, DNAJC6, DNM3, DST, DTWD1, ELOVL4, EML2, ENTPD6, ERBB3, FAM111A, FAM3C,
FBN1, FCGRT, FEZ1, FLRT1, FLRT3, FOXD3, FRMD6, FST, GINM1, GJD2, GPR137C, GPR75-ASB3, GSAP, H1-10, H2BC21, H4C15, HACL1, HCFC1R1, HDAC6, HDAC9, HINT2, HSPB2, HSPB3, ID2, IFI44,
IFI44L, IFIT1, IFIT2, IFIT3, IFITM3, IGIP, IKZF2, IL6, INTS6L, IRF7, IRF9, ISG15, ITGA1, ITGA6, ITGB8, ITPRID2, JCAD, JUN, JUND, KCNS3, KHNYN, KLF13, KLF5, KLHDC2, KLHDC8B,
KLHL28, KRTAP7-1, LAMA5, LIMA1, LIMCH1, LIMD1, LIN37, MAL, MALSU1, MAML3, MARCHF9, MYO1G, MYOT, NACAD, NAT14, NEDD9, NFKBIL1, NGF, NGFR, NOTCH1, NR4A2, NT5E, NUAK1, OLFML2A, OTOGL,
P4HTM, PADI2, PARP14, PBX1, PBXIP1, PCBP4, PCDH20, PCGF5, PCYOX1L, PDE1C, PDE3A, PDE4D, PDE5A, PHACTR1, PHETA2, PHF1, PHLDA3, PHLDB2, PIK3R1, PLEKHG1, PLK2, PLOD2, PMEPA1, PNRC1, POPDC1,
POU3F2, PRKAB2, PRSS23, PSMC3IP, PTPN13, RAPH1, RASSF7, RCAN1, REC8, RECK, RFX3, RHBDD2, RHBDF1, RHOB, RIGI, RNF5, RP11-140L24.4, RP11-542C16.2, RP11-864I4.1, RRAS, RSAD2, S100A16, SAMD5, SAMHD1, SERPINH1,
SHC4, SLC10A3, SLC12A4, SLC25A40, SLC26A6, SLC2A3, SLX1A, SMTN, SNRNP48, SOCS2, SORBS2, SPRY2, SRGN, ST6GALNAC2, STAMBPL1, STARD13, SYF2, SYNPR, SYT14, SYT9, TBC1D17, TCEA2, TCF7L2, TENT5A, TFPI2,
TLDC2, TLE1, TLE4, TMEM178B, TMT1A, TNFRSF19, TNFRSF21, TNIK, TOX, TRIM4, TSC22D1, TSPAN11, TTLL3, TXNIP, USP53, WDR54, XPC, YPEL1, ZC3H12C, ZEB2, ZMAT1, ZNF219, ZNF367, ZNF536, ZNF608

Gene set: Mitf Context Mc1R P16 GSE142017 1
Study: GSE142017
